Gene list: WANG K562 22 NONGENIC
Species: Homo sapiens
Database: Enrichr library LINCS L1000 CRISPR KO Consensus Sigs
Set type: genes differentially expressed after knockdown, knockout, mutation or overexpression of the named gene
Resource: https://maayanlab.cloud/sigcom-lincs/#/Download

Up-regulated or higher (249):
AEBP1, UBXN7, NDN, CD79A, SFTPB, ASMTL, YWHAB, ACOT9, DHCR24, FABP5, MAOA, ADGRG2, MAP3K5, MRPL23, MCOLN1, FKBP5, CA2, CXCL14, PPL, ASS1, ESRP1, MARCKSL1, NREP, HP, GRPEL1,
BTG3, ENOPH1, ZNF195, ALCAM, PRDX4, HACD3, OSBPL1A, FASN, TMEM176B, SELENOP, SDC2, PCOLCE, SLC25A32, PLPP1, STUB1, RUFY3, ST6GALNAC2, CHGB, LGALSL, CRK, EMP2, CST3, PPID, BEX4, DEAF1,
SC5D, BCL7A, PTTG1, ABCA3, SFTPD, TUBB3, F2RL1, SNAP25, HSD17B7, GAL, RIMS3, ZNF551, PPP1R13B, NUTF2, CPE, SYT1, COQ8A, STMN2, TACC2, TMEM50B, ENDOD1, CTNND1, C4BPA, OSBPL2, HSD17B6,
MAPKAPK5, MED21, ALDH3A2, MALL, EXT1, ID1, FGG, PAN2, CKS2, CACNA2D2, DNAJC12, CAPN1, IL11RA, CPA3, ANXA4, CENPU, GOLIM4, SEZ6L2, NSG1, SYBU, NXN, LPCAT1, LMO3, TCEAL9, COL18A1,
CA11, CLC, RAB38, CDC25B, SPOCK2, ZNF652, CDK5R1, CALD1, MAP7, USP7, TFF3, TIAM1, COLEC12, ELOVL4, STIP1, BEX3, CAST, AMDHD2, KLF13, EAF2, ETS2, CD1C, SELENBP1, GUCY1A1, ADIRF,
SPON2, HAUS3, EIF1AY, SFTPA2, IGFBP2, PHLDA2, ARG1, GLUL, TXNDC9, CD81, SFTPC, NPTX2, ST3GAL5, GPM6B, SLC7A8, SCNN1A, NEDD4L, ZNF43, HNRNPL, NEFM, GULP1, CXCL13, AREG, SLC25A14, SPINK5,
BCAT1, TDO2, AGTR1, CD9, MRPL42, WASL, PCLAF, LIAS, ESD, CYFIP2, MSMO1, QPRT, FGB, C1QB, ISOC2, CLEC11A, PEX3, MAPK13, YBX3, PPP2R2A, RGCC, HPR, GSE1, TMEM45A, TARDBP,
CCNB2, TCF4, SCG5, CHN1, NELL2, ZFP36L2, HSPE1, PAEP, TUBB6, PBX3, ZNF586, CHI3L1, PON3, MAZ, CEBPA, CASP2, HMGN3, SINHCAF, GNAI1, SLIT2, CD320, PCSK6, SIRT3, KIF5C, ARHGEF10,
C7, PCSK1, NVL, CXADR, HMGCS1, ECHDC2, WASF1, SLPI, ZNF264, TYROBP, PER1, CRABP1, STIMATE, LEF1, WT1, LSS, RMND5A, PLS3, SGPP1, LAMP5, RNASE1, ZBTB16, CD99, MRPS2, CRABP2,
MAFB, MYO1D, HMGB3, TNNT1, CHD1L, C1QA, HOPX, ACOT7, BIK, CFD, SLC30A1, ZBED2, HSPA2, DNM1L, EXPH5, LIPT1, MXD4, MKNK2, ACAT2, NUSAP1, CRIP2, RIOX2, PALLD, SLC38A1

Down-regulated or lower (247):
BTN2A2, CRISP3, SCGB2A1, PLOD2, DEFA5, FABP7, ARMCX2, OPTN, TNFSF10, ALDH1A3, PADI2, MAMLD1, ADIPOQ, LCN2, TM4SF20, KCNN4, NT5E, KRT15, PRAME, TNFAIP2, ACKR3, ABLIM1, MX2, NDP, IL32,
COL3A1, GSTA1, MCTP1, MECOM, P4HB, KRT5, MUC5AC, NPR3, CYBA, B4GALT5, SRGN, PPP1R3C, LAMB1, IL1RN, EHD1, SLC22A4, SERPINE2, PLAC8, AKR1C3, DHDDS, TAX1BP1, GIPC2, KRT19, CX3CR1, RHOBTB1,
KRT81, TMEM158, PTGES, MYO6, SFRP1, SFN, TAL1, PHLDA1, SLC20A1, GPRC5B, KCNJ16, CORO2B, PROM1, ATP2B1, SCRG1, IL17RB, MRPS16, RECK, NKX3-1, CXCL8, AK4, FBP1, NRN1, UQCRH, PMEPA1,
ELF3, OXA1L, CLPX, CCNG1, NXF3, KRT23, IL27RA, FBN1, LAMC1, CCR5, KRT13, NHERF1, RASGRP1, TEX30, G0S2, ABCA1, TCN1, KRT14, IGSF3, UPK1B, SLC6A14, E2F2, IFI44L, PFKFB3, ANXA1,
IGFBP5, DKK1, ABCC5, ITGA5, DUSP3, NACC2, TLR5, VNN2, DDX42, PIK3R3, KYNU, CES1, HSPA6, TGFB1I1, SERPINB1, STK10, RARRES1, ASRGL1, PIK3CD, COL1A2, PITPNC1, DAP3, PLEKHS1, BICC1, SYNM,
PDZK1IP1, APOL1, CXCL10, RRAD, FXYD5, IARS2, DMD, SMARCA2, SLC4A4, LGALS3, DDX21, DNAJA3, PBX1, GATA3, EYA2, AKT3, GPR65, VCL, ADAM19, WNT5B, IKBKE, ITGB3, OAS2, ABCG2, SMARCA1,
PLIN2, SOX10, CCR1, VTCN1, PSMB8, REG1A, CANT1, LMCD1, HLA-DQA1, IFI16, CAP2, CASP10, DUOX2, KRT17, MGAM, IRAK3, GNG11, TFPI2, SERPINB9, EPB41L3, WIPF1, SERPINA3, TNIP1, IFI44, KCNJ15,
KRT7, SAMSN1, DRC9, PLIN1, MSMB, GGT1, CMPK1, PRPF4, S100A11, ELK3, CD34, CCR2, GPR171, CHMP4A, DOCK10, ANPEP, RASSF2, AXL, SLC16A4, NID1, LGR5, ZEB2, RIPOR2, TLR4, ALDH1A1,
MMP7, ADAM12, COL9A2, HNMT, TESC, CEACAM1, IL6, P2RY13, THBS1, RBPMS, VCAN, MIA, ROPN1B, DEPP1, SLC7A7, CYP1B1, BST2, GBP1, LUM, CIAO3, CCN2, EPHA2, SOX9, CX3CL1, SCD5,
CXCL5, SLC17A3, CARMIL1, ELOVL5, ERBB4, GABRP, PACSIN3, GALC, OPHN1, MEIS2, OSBPL10, AMIGO2, KCNJ2, SLC17A1, GCLM, POSTN, ITGAV, CCL20, IKZF1, TSPAN4, RASSF4, VNN1
